Set: CPC006 HA1E 6H-calpeptin-10.0
Species: Homo sapiens
Database: Enrichr library LINCS L1000 Chem Pert
Set type: genes differentially expressed after treatment with a drug or compound
Resource: https://clue.io/

Up-regulated or higher (22):
- ANK2 (ankyrin 2)
- NR3C2 (nuclear receptor subfamily 3 group C member 2)
- NFIB (nuclear factor I B)
- GJD2 (gap junction protein delta 2)
- ALG12 (ALG12 alpha-1,6-mannosyltransferase)
- RREB1 (ras responsive element binding protein 1)
- APOF (apolipoprotein F)
- SMNDC1 (survival motor neuron domain containing 1)
- CEP72 (centrosomal protein 72)
- C5 (complement C5)
- H2BC8 (H2B clustered histone 8)
- HAX1 (HCLS1 associated protein X-1)
- BBS4 (Bardet-Biedl syndrome 4)
- WNT7A (Wnt family member 7A)
- FBXO9 (F-box protein 9)
- REEP4 (receptor accessory protein 4)
- WSB2 (WD repeat and SOCS box containing 2)
- NPEPL1 (aminopeptidase like 1)
- PUS7L (pseudouridine synthase 7 like)
- NR3C1 (nuclear receptor subfamily 3 group C member 1)
- PPFIBP2 (PPFIB scaffold protein 2)
- ASAP2 (ArfGAP with SH3 domain, ankyrin repeat and PH domain 2)

Down-regulated or lower (8):
ADH5 BCAT1 BMP2K CENPC EML3 FBXL12 HOXA10 RALA
